LJP009 HT29 24H-SB-203580-10
Homo sapiens, Enrichr library LINCS L1000 Chem Pert

Set type: genes differentially expressed after treatment with a drug or compound
Resource: https://clue.io/

Up-regulated or higher (54):
- ACTB (actin beta)
- AKR1C1 (aldo-keto reductase family 1 member C1)
- AKR1C2 (aldo-keto reductase family 1 member C2)
- AKR1C3 (aldo-keto reductase family 1 member C3)
- ANXA4 (annexin A4)
- BLNK (B cell linker)
- CALML4 (calmodulin like 4)
- CAPG (capping actin protein, gelsolin like)
- CCDC92 (coiled-coil domain containing 92)
- CD24 (CD24 molecule)
- CHGB (chromogranin B)
- CITED2 (Cbp/p300 interacting transactivator with ED-rich tail 2)
- CLEC11A (C-type lectin domain containing 11A)
- CYP1B1 (cytochrome P450 family 1 subfamily B member 1)
- FBN2 (fibrillin 2)
- FOXO3 (forkhead box O3)
- FTH1 (ferritin heavy chain 1)
- FZD2 (frizzled class receptor 2)
- GAS6 (growth arrest specific 6)
- GCNT3 (glucosaminyl (N-acetyl) transferase 3, mucin type)
- GRAMD2B (GRAM domain containing 2B)
- GSN (gelsolin)
- IFI6 (interferon alpha inducible protein 6)
- IFITM1 (interferon induced transmembrane protein 1)
- ISG15 (ISG15 ubiquitin like modifier)
- KLF6 (KLF transcription factor 6)
- LGALS1 (galectin 1)
- LGALS3 (galectin 3)
- LITAF (lipopolysaccharide induced TNF factor)
- MAGED1 (MAGE family member D1)
- MINDY1 (MINDY lysine 48 deubiquitinase 1)
- MPO (myeloperoxidase)
- MVP (major vault protein)
- NQO1 (NAD(P)H quinone dehydrogenase 1)
- NUPR1 (nuclear protein 1, transcriptional regulator)
- PHGDH (phosphoglycerate dehydrogenase)
- PHYH (phytanoyl-CoA 2-hydroxylase)
- PNKP (polynucleotide kinase 3'-phosphatase)
- PPIC (peptidylprolyl isomerase C)
- PRSS23 (serine protease 23)
- QPRT (quinolinate phosphoribosyltransferase)
- RAB32 (RAB32, member RAS oncogene family)
- RAP1GAP (RAP1 GTPase activating protein)
- RTN3 (reticulon 3)
- S100A11 (S100 calcium binding protein A11)
- SEMA6A (semaphorin 6A)
- SH3BGRL (SH3 domain binding glutamate rich protein like)
- SQSTM1 (sequestosome 1)
- SULT1C2 (sulfotransferase family 1C member 2)
- TTC3 (tetratricopeptide repeat domain 3)
- VAT1 (vesicle amine transport 1)
- VDAC1 (voltage dependent anion channel 1)
- WDTC1 (WD and tetratricopeptide repeats 1)
- WWOX (WW domain containing oxidoreductase)

Down-regulated or lower (49):
IGL, TFPI2, EGR1, SFRP1, HBB, IL13RA2, PRF1, IER3, PHLDA1, TFAP2C, AMIGO2, POSTN, TNFAIP6, CDKN2A, DKK1, TM4SF1, AREG, SCRG1, GCH1, CXCL10, TMEM47, KRT14, KLK10, S100A2, PPIF,
HLA-DQA1, SERPINB5, TMEM158, TUBB2A, RGS2, EGR2, STC1, LIMCH1, LOXL2, TLR4, GAL, TNFRSF21, SYNM, JCHAIN, MYCBP, ALDH1A3, AQP3, NRN1, DDX21, MCM4, NMU, PPAT, KRT6B, FOSL1
